Gene set: NCOA2 KO MOUSE GSE41558 CREEDSID GENE 3047
Species: Mus musculus
Database: Enrichr library TF Perturbations Followed by Expression
Study: GSE41558
Set type: genes differentially expressed after knockdown, knockout, mutation or overexpression of the named gene
Resource: http://www.ncbi.nlm.nih.gov/geo/

Up-regulated or higher (231):
Abra, Acaa2, Acadm, Acadvl, Aco2, Acta2, Adamts1, Alas2, Aldh6a1, Aldoa, Amacr, Amd1, Ank1, Ano10, Asb11, Asb2, Atf3, Atp1a2, Atp5f1a, Atp5f1b, Atp5f1c, Atp5f1d, Atp5mc1, Atp5mc3, Atp5pb,
Atp5po, B2m, Bckdhb, Bdh1, Bhlhb9, Bnip3, Bsg, Btg2, C1qbp, Casq2, Ccn2, Cdc34, Chchd10, Chchd2, Ckm, Ckmt2, Clic4, Coq7, Coq9, Cox4i1, Cox5a, Cox5b, Cox6a1, Cox6a2, Cox6b1,
Cox6c, Cox7a2, COX8BP, Coxfa4, Cryab, Cs, Cyb5a, Cyc1, Ddit4, Decr1, Des, Dlat, Dnajb4, Dnajc15, Ech1, Echs1, Eci1, Eci2, Egln1, Emc2, Eno3, Ephx2, Etfa, Etfb, Etfdh,
Fabp3, Fhl2, Fhod3, Fsd2, Fth1, Gapdh, Glrx5, Cycs, Got1, Got2, Gpx4, Grpel1, Gsta4, Gstk1, Gstm1, Gstm2, H1f2, Hadh, Hadha, Hadhb, Hibadh, Hjv, Hk2, Hopx, Hspb1,
Hspb7, Hspd1, Idh2, Idh3a, Idh3g, Il15, Immt, Inpp5a, Isca1, Iscu, Kdg4, Klf9, Klhl7, Kpna2, Lclat1, Ldhb, Dld, Lgals1, Lmod2, Lonp1, Lpl, Maob, Mcrip2, Mdh1, Mdh2,
Mid1ip1, Mpc1, Mpc2, Mrpl2, Mrpl42, MT2A, Psap, Mtfp1, Myh6, Myl2, Myl3, Myom1, Myzap, Ndrg2, Ndrg4, Ndufa12, Ndufa13, Ndufa5, Ndufa6, Ndufa8, Ndufa9, Ndufb10, Ndufb11, Ndufb7, Ndufb8,
Ndufb9, Ndufs1, Ndufs2, Ndufs3, Ndufs7, Ndufv1, Ndufv2, Ndufv3, Nfkbia, Nnt, Nppb, Ogn, Otud1, Oxct1, Pacsin2, Pcbp1, Pdha1, Pdhb, Picalm, Pigp, Pik3cd, Pink1, Pkm, Plin5, Pln,
Polr2k, Popdc2, Pptc7, Prdx1, Prdx3, Prxl2b, Ptgds, Pttg1, Rasl11b, Retreg1, Rnf128, Sar1b, Cd36, Sdhb, Sdhd, Serpine1, Slc16a1, Slc25a11, Slc25a20, Slc25a3, Slc25a4, Slc25a5, Slc2a4, Slc38a2, Slmap,
Sod2, Sord, Stard7, Stk40, Sucla2, Suclg1, Suclg2, Tcap, Tecr, Tgm2, Thbs1, Timm23, Tmem70, Tnnc1, Tnni3, Tnnt2, Tpi1, Tpm1, Tuba4a, Tuba8, Txnip, Ubc, Uqcrb, Uqcrc1, Uqcrc2,
Uqcrfs1, Uqcrh, Usp2, Vdac1, Vdac2, Xirp1

Down-regulated or lower (305):
Rpl8, Htra1, Adprhl1, Rplp0, Serinc3, Rpl7a, Crip1, Nudt8, Dpysl2, Myl7, Actn2, Ctnnb1, Aplnr, Mmp2, Shisa5, Scp2, Pabpc4, Cd34, Mrps6, Sspn, Dnajb9, Rpl38, Rbp7, Rpl21, Pkig,
Edf1, Tpm4, Sparcl1, Ptma, Mybphl, Rpl10a, Dusp1, Smpx, Rpl27a, Cnih1, Ppib, Ndfip1, Gsn, Pam, Gabarap, Lamp2, Canx, Map1lc3a, Hrc, Rpl22l1, Acta1, Rpl13a, Rpl3, Tmem182, Selenop,
Stt3b, Rps24, Nrtn, Rpl32, Laptm4b, Rpl18, Hacd1, Lpin1, Tmsb10, Hint1, Anxa5, Eif4a2, Gas1, Dhrs7c, Dkk3, Ifitm2, Cox7a2l, Plpp3, Bag3, Aqp1, Hsp90b1, Myl12b, Gng11, Kdelr2, Naca,
Nid1, Morf4l2, Tmem147, Lrrc2, Naa38, Tceal9, Cdc42ep3, Mien1, Myl12a, Serpinh1, Col4a2, Fam174b, Col5a2, Csf1r, Map7d1, Rhoq, Dsp, Timp2, Gpx3, Apoe, Rps11, Fabp4, Sparc, Cav1, Myom2,
Ets1, Mfap5, Rpl5, Obscn, Marcks, Akr1a1, Col3a1, Eef1a1, Eif3e, Rpl23, Eif3f, Rps26, Gja1, Ppia, Dazap2, Rpl6, Slc47a1, Hspa5, Rps29, Serping1, Igfbp5, Spryd7, Cpe, Rps27a, Art1,
Rps4x, Mgll, Rpl10, Mlf1, Id3, Sln, Itm2b, Rpl36al, Rpl36a, Rpl14, Rpl28, Mfge8, Smim14, Rpl36, Dpt, Cst3, Rpl37a, Rpl27, Mgp, Sox18, Hspb6, Rpl41, Rabac1, Serf2, Rack1, Spcs1,
Casq1, Nptn, Clu, Itm2a, Atp5mk, Rpl18a, Myl4, C1qc, Rps21, Atp5f1e, Pdk4, Lhfpl6, Rpl13, Lum, Id1, Tmco1, Pdia3, Ackr3, Fau, Tmem256, Tuba1a, Pygb, Rps2, Tma7, Stard10,
Clec2d, Col6a3, Rps10, Rps12, Rflnb, Cish, Cavin2, Rps17, Mylk3, Nrep, H3f3a, Hexa, Manf, Ttr, Rps7, Itm2c, Bri3, Ppic, Ywhab, Fndc3b, Ifitm3, Rpl35a, Fabp1, Grn, Psma7, Paip2,
Cd81, Rps5, Hsp90ab1, Rpl23a, Ankrd23, Pxdn, Tmem176b, Rps15a, Rps8, Tuba1b, Ndufa11, Eid1, Ndufa2, Rgs5, Tppp3, Alb, App, Calr, P4hb, Postn, Gnai2, Atp5if1, Nedd4, Col6a2, Rpl4,
Bgn, Nme2, Rps14, Rps19, Rps28, Rps27l, Ero1a, Arpc3, Higd2a, Srsf5, Dcn, Eif3k, Col4a1, Antxr2, Dennd5a, Rpl9, Mfap4, Nppa, Prdx2, Il5, S100a11, Vim, Rplp1, Fuca2, Rpl11,
Tspan13, Dad1, Myoz2, Snrpe, Enpep, Elovl5, Art3, Ppp1r14c, Tmem163, Tmem86a, Twf2, Tm4sf1, Rrad, Gstp1, Myl6, Col1a2, Fabp5, Sfr1, Trim63, Ccdc80, Ldha, Rpl34, Hmgn1, Actb, Npm1,
Tmsb4x, Rps20, Comt, Eef1b2, Rnase4, Pabpc1, Cct2, Rpl7, Angpt1, Rpl35, Fgf12, Fstl1, Rpl26, Nudt4, Rpl15, Rpl17, Parm1, Fkbp9, Igfbp7, Cav2, Fkbp3, Myl9, Gask1b, Ankrd1, Col6a1,
Capns1, Afap1l1, Rps23
